adenosquamous cell lung carcinoma DOID-4829 human GSE51852 sample 731
Homo sapiens, Enrichr library Disease Perturbations from GEO

Study: GSE51852
Set type: genes differentially expressed in disease samples or models against controls
Resource: http://www.ncbi.nlm.nih.gov/geo/

Up-regulated or higher (292):
SOX11, NMU, LINC00467, ZNF80, POM121L9P, H4C2, STEAP1, DEPDC1B, CENPF, CXCL14, RPL9, SULF1, SPRR3, ZNF750, SERPINB5, GALNT3, GAP43, GREM1, DKFZP547L112, CCL28, KRT24, SPRR2D, LGALS7B, PPP2R2C, IBSP,
PTHLH, DSG3, RPS3A, RGS20, HOXC13-AS, HOXC13, GRHL3, NETO1, PRDM13, RUNX2, IL36G, SKA3, SACK1B, SCG5, ELOVL4, CERS3, TPRXL, ADH7, CNIH4, LY6D, DCD, SPRR2C, PKP1, DSC1, SPATA9,
RHBDL2, SERPINB4, PLEKHN1, SACK1A, CEACAM7, MND1, TXNDC17, SPCS3, PGLYRP4, FAM111B, DDIT4L, KREMEN2, TP63, LINC00525, DSC2, SLC2A1, E2F8, CEP55, SPINK1, SALL4, E2F7, HMGB3P1, COL7A1, MMP13, FNDC1,
TTK, LOC100506737, KTN1-AS1, CRISPLD1, IGHV5-78, S100A7A, SPRR2G, H1-5, DAPL1, GRHL2, LEF1-AS1, SMR3A, B3GNT3, CADM4, KLK13, KRT16P2, EHF, CTHRC1, BNC1, H4C11, REG1A, XG, IL20RB, CARD18, MAGOH,
PCP4, H4C15, LYLDT1, SPRR1A, FUT3, SPOCK1, BCL11A, NUF2, FETUB, CENPA, GLI3, SFN, RPS7, IGFL2, LOC100287221, BUB1, COL10A1, RPS7P5, PFDN4, MMP3, S100A2, NEK2, C1orf53, UGT2B17, LEMD1,
TMEM182, TPBG, SHOX2, PERP, KLK7, LGALS7, FSTL5, PLOD2, KRT5, LINC01133, SLC24A2, ALPK2, H1-1, LAD1, ZFHX4, SLURP1, S100A7, PLAAT1, POU2AF1, KRT16P3, AFAP1-AS1, CDCA7, CDSN, TENM2, LINC00958,
KRT15, CRCT1, EAF2, C5orf34, MUCL1, C6orf15, KRT34, ITGA11, COX7B, KIF26B, CALML5, CLDN17, SPP1, TNS4, FAM25A, PKIB, TNFSF11, GSDMC, VSNL1, CYP2C18, TMPRSS11D, AUNIP, IL36RN, GLYATL2, CBY2,
SERPINB3, CLDN1, COL11A1, SNX31, TIMM8B, KRT17, LY96, SERPINB7, SACK1F, CLCA2, ESCO2, ABCA13, H4C4, CHEK1, UBE2T, SEPTIN14P20, C3orf80, CATSPERB, KRT14, SERPINB13, COL17A1, H4C13, GPR87, CRABP2, OIP5,
SPRR1B, ABCA12, KRT6A, CPA6, CYP26A1, KCND2, PLPP4, LINC03103, COL3A1, MS4A1, H4C12, ZNF469, MMP11, SPINK6, BFSP2, TMPRSS4, CD24, MMP10, CLCA4, LOC100506411, ACVR1C, COL12A1, C5orf46, MIR1245A, TFAP2A,
AHNAK2, RHCG, FAM30A, KRT16, PLAC1, LOC100130744, GJB5, GLYATL1, MMP12, LOC100130476, CTSZ, GJB6, KRT13, WDR72, COL5A2, FCRL5, DEFB103B, LOC728637, ZNF114, DSC3, CXCL13, TMPRSS11A, UGT2B15, RGS17, PTPRZ1,
GJB2, CP, ERO1A, NDUFB1, PNOC, CTSV, H4C9, PRRX1, ASPM, CCDC122, FAP, KIAA1549L, SPOCK3, MMP7, THBS2, CENPK, ANLN, POSTN, GRIP1, VTCN1, EGLN3, KRTDAP, MRPL13, KLK8, MMP14,
RASSF6, SPTSSB, MAD2L1, PITX2, MMP1, KRT6B, KRT6C, NEFL, ITGB6, ITGB3BP, HOOK1, IVL, H4C6, DEPDC7, C12orf56, MIPOL1, CASC9

Down-regulated or lower (308):
TCN2, FGFBP2, P2RX7, DLL4, CDO1, HBG1, CLC, FXYD6, BTNL9, MMRN1, ATP1A2, SLC24A4, HCK, IGSF10, DNAH10, DEFA3, CH25H, ADRA1B, CMTM2, RAD51-AS1, ALPL, ECEL1P2, HBM, SEPTIN14, DOK6,
TMEM100, ARG1, SEMA3G, CYP3A7, GPA33, MFNG, ICAM4, FRMD3, PHACTR3, LINC00515, LOC100130433, IRF8, ENTREP1, ACTN2, BMPER, SH3GL2, KLB, IRF1, GPER1, NPY1R, XIST, SEC14L4, LOC142937, GATD1-DT, CXCL3,
PI16, SLC35G5, F11, OSR1, PF4, VEGFD, LCK, CEACAM8, PGM5-AS1, AVPR2, RRAD, VIPR1, CT45A1, MME, GBA2, ALAS2, NMUR1, ANKRD1, AGTR2, APOH, SMAD6, CHRNA10, IL6, NXF3, HSPA12B,
GDF10, PPP1R17, TMOD1, MYH2, SGCG, SHISA3, HLX, LOC100506699, GPC3, RAMP2, SIGLEC12, OLAH, SLN, LINC00968, GSTM5, ADGRE5, CCN5, ADGRE1, FGF14, GPD1, IQCN, CCDC85A, MT1JP, DRC7, LOC286191,
HPCA, MCEMP1, DEFA4, ACKR1, MYCBPAP, ADAMTS8, MT1M, CCBE1, ACRBP, HOGA1, SCN4B, PPBP, NR4A1, CNTN6, STX11, PDE2A, EFCC1, TNFSF13, SFTPA2, CSF3, TGFBR3, PTGER2, ZBTB16, HPCAL1, TFRC,
WSCD1, S1PR1, IL33R, PDK4, ARHGEF25, PKDCC, CSRNP1, FHL1, TMEM88, CNTFR, GPX3, PCSK9, WNT3A, FMNL1, PI4KAP2, CETP, CD300C, DENND2A, SELPLG, PVR, SOCS2, CYP27A1, SULT1A1, BTNL8, SELE,
AGRP, HBA2, CYP4F12, MAPK3, PLA1A, ITLN1, GLT1D1, SPAG6, CLIC5, CCRL2, LINC00472, COLGALT2, RNF182, FFAR4, RBP4, IL1B, SLC6A4, PALM2AKAP2, AGBL1, CXCR1, CES1, ARHGAP29, TNFRSF10D, CAMP, PPARG,
UBASH3B, TREM1, MYOZ1, PDE1C, ITGAL, MICOS10P1, IFNAR2, PPP1R15A, ADRB1, LOC101928370, GAS6, CAPN9, LOC100128164, HBEGF, ARRB1, RSPO2, PCOLCE2, GLDN, ABCB1, CCL2, SMTNL2, FENDRR, NXPH3, GADD45B, CD36,
ZFP36, EMP1, MAMDC2, CAVIN2, RGS2, FLVCR2, HAS1, NOSTRIN, TMT1A, ALKAL2, CXCL2, HYAL1, FREM3, TMEM74B, TBC1D25, ROBO4, CA4, CCM2L, PLEKHA2, CD5L, PRAM1, SMG1P5, CLDN5, EPAS1, IL13,
PROK2, LOC100506725, ANGPTL5, TAMALIN, HTR3C, TNNC1, ZNF423, BST1, TBX4, HRCT1, ITLN2, SAXO4, MED18, ART4, FPR2, SLC30A4, CPAMD8, WIF1, ADGRE3, MYZAP, APOBEC2, DNAAF8, HCAR3, TSPAN7, MAP1LC3C,
ANXA6, SOCS3, FAHD2CP, ENG, CT45A5, DBH, MYOC, PNMT, HSPB8, ARC, CIMAP1C, CAV1, SLC26A9, TEK, MAOB, TBX21, GDPD3, MAL, NUTM2A, TSPOAP1-AS1, AMHR2, GPM6A, MAGEA11, CCK, GALNT16,
SPOCK2, KL, UNC45B, GFOD3P, RASD1, RTKN2, SLC2A3, NR4A2, NDRG4, HDC, MEOX1, ADORA2A, SEMA3B, SERTM1, APOLD1, PRG4, CCDC178, HBQ1, MGAM, RTL5, SELP, SOSTDC1, GPRIN2, CXCR2P1, CLDN18,
FERMT3, CYP3A4, RNF125, PRL, HMGCLL1, TRIM63, ATOH8, ATF3
